AHI1
Homo sapiens, Harmonizome dataset LINCS L1000 CMAP CRISPR Knockout Consensus Signatures

Abelson helper integration site 1. This gene is apparently required for both cerebellar and cortical development in humans. This gene mutations cause specific forms of Joubert syndrome-related disorders. Joubert syndrome (JS) is a recessively inherited developmental brain disorder with several identified causative chromosomal loci. Alternatively spliced transcript variants encoding different isoforms have been identified. [provided by RefSeq, Oct 2008] (NCBI Entrez Gene Database, 54806)

Link: https://ncbi.nlm.nih.gov/gene/54806
Set type: gene perturbation
Association: gene-gene associations by differential expression of gene A following perturbation of gene B
Measurement: gene expression by L1000 assay

Increased expression (250):
KRT14, AZGP1, RFTN1, CHAC1, ASS1, SOX9, KLK10, IKBKE, DEPP1, CA12, IGFBP6, KLK11, CXCL9, PDZK1IP1, COL9A2, LGALS3BP, IL32, CRYAB, CLTB, ADO, AHNAK2, GAL, WARS1, MAP7, CXCL10,
CYP27B1, RELB, PODXL, CTSD, KRT23, GPX3, RRAGD, TRIM29, DCT, KLF4, CXCL13, FGFR1, ZIC1, TYRP1, EGR2, KRT15, OLFML2A, HTRA1, KLK5, SLC18A1, ADM, CHST15, TMEM158, IFIT3, PLEKHM1,
KRT16, FABP7, LYPD3, ELF5, KRT17, HSPA1A, JCHAIN, XIC, KIAA0930, NAV2, PHLDA2, PLAAT3, GBP2, TFPI2, NRCAM, MBOAT2, UBR4, LTF, CDC20, LSM5, RRBP1, JUND, MYOF, SFRP4, CALML3,
LRRC15, WASL, THBS2, CALML5, UBE2L6, GBP1, CXCL11, BSG, AEBP1, MLPH, SPINK1, ZFAND5, MFGE8, ANGPTL2, PDZRN3, PFKP, SERPINB2, MMP7, G6PD, TLK2, TAX1BP3, PTK2B, LAD1, NOTCH1, MME,
NFASC, TUBB4B, LCK, XPO7, FCGBP, SEC16A, SRD5A1, RND3, INHBB, SPINK2, IFI6, PRKCA, PMP22, EIF1AY, ABLIM1, COCH, AREG, FOSB, PIM1, ARMCX1, PTN, CD1E, FOS, KDM5D, PSAP,
TCTA, INSM1, MX1, RRP12, CTNND1, CSF1, AGT, PARP12, PBX3, RNF167, LUM, ZDHHC6, IRS2, EXT1, MYO1E, JUNB, SERPINB5, SOX11, CRCT1, GRN, ZNF43, CCN5, SPEN, TMEM131L, HPGD,
HERC6, PEG10, H2BC5, UXT, TUBB3, SLC7A5, AKR1B10, CX3CR1, GATAD2A, GNAS, S100A7, CAPN3, MAP7D1, AIM2, TSPO, SDCBP, PLPP2, TRAPPC3, BTF3P11, CNOT4, DPYD, ITPKB, MAOB, MINK1, GGT1,
CKM, TAGLN2, IFRD1, FXYD5, CDA, TEX261, TUBA4A, CAPG, TP53I3, GCH1, SMCO4, KRT6B, ZNF146, AMOTL2, RCAN1, TMEM176B, PKM, TRIB1, CLIP2, NDRG1, RABAC1, AKR1B1, LTBP2, EFHD1, HSD17B2,
ADAMTS5, PKN1, KRT5, RBCK1, TENT4A, LY96, S100A14, SFN, BASP1, PKP1, ARFGAP3, DNAJB2, SQSTM1, RALA, MET, PPL, TMEM45A, AK1, ITSN2, TLE1, TENM4, CIZ1, VGLL4, PLXND1, TCF7L1,
IFI27, KDM5A, IDO1, GALNT2, TRIB3, IER2, ECM1, BMP7, HMOX1, TUFT1, NCSTN, COL8A2, SUPV3L1, HMGCS1, UBA1, AURKB, TXLNA, IGHMBP2, PLXNC1, EPHA2, RHOBTB1, MSN, AP3D1, ASAP3, IGLL1

Decreased expression (249):
HBB, NFATC3, TFPI, MMP1, LYZ, TSPAN13, TMT1A, TGFBR3, MECOM, BEX1, SRGN, PEG3, STEAP1, NTS, FZD6, HOXC6, IKZF1, NRGN, HS2ST1, COMMD10, PTCH1, AKAP7, HAT1, PRKCB, S100P,
NR2F2, PROM1, STOM, CTSC, ARL3, BANK1, SYT1, MBOAT7, FGFR3, CDC42, FCGR3B, CSGALNACT1, NPTX2, SDHAF3, ECI2, SDC2, LIPT1, SEC62, MERTK, SPON1, EEF1E1, TBL1XR1, GRAMD1C, RNASE1, ZBTB18,
NELL1, KLRB1, ATG5, BLNK, CHRDL1, NME4, CGRRF1, ST6GAL1, CFI, LRRFIP1, SELENOT, RAD51AP1, MT1M, SLC35A5, BCHE, PON2, MRS2, OLFM1, SNAP25, DCPH1, FKBP14, PCCA, CRYZL1, ITM2C, HSD11B1,
CADPS2, PIR, IGF2BP3, TSPAN6, STIMATE, RCN2, MRPL42, MUC4, LSM2, ANXA3, YEATS4, CD320, ETNPPL, HOXB2, TFDP1, PTPRN2, HOXB6, TYROBP, LAMP5, SLC2A3, SCNN1A, ATP5MC3, PBK, TMEM50B, SPP1,
CD9, MNAT1, SKIC8, C7, NUDT6, FGF13, LYVE1, SAXO6, MT1F, MSX1, GAD1, GRB14, NIPSNAP2, ESR1, POLE2, NUDT11, DLX2, GZMB, RPA3, IL6ST, SSX2IP, GPR183, SCAMP1, GLUL, SPC25,
SULT1A1, CYP4B1, ADD3, BAALC, MDFIC, SELENBP1, FOXF1, HSPE1, RAB23, SERPINB9, FCGR2B, GPR37, ENPP4, GUCY2C, ASF1A, TNNT1, UPK1B, TLK1, SLC17A7, ZNF184, CCK, FKBP1B, OSGEPL1, DIRAS3, FAM162A,
WNT5A, CLDN1, KLHL23, SKAP2, PRDX3, GTPBP8, GPR65, SPARCL1, SLC25A12, ADAT1, MXRA7, DHRS3, RAB4A, OIP5, DLGAP5, CLIC1, CARMIL1, LMO3, ALDH1A3, ZDHHC17, PRIM1, RHOB, FERMT2, NAT1, PCCB,
CCN2, SLC25A5, NUBPL, ELOVL2, UAP1, LYN, SIRT3, MYO5C, DPY19L4, PRKRA, CMC2, H2AC25, GLIPR1, MAP2K6, MARCO, SRSF7, BAG2, SORL1, GEMIN2, LGALS13, LGALS1, GTF2H2B, ITGB3BP, RAB40B, SCGB1A1,
TMEM14A, NUDT9, SLC19A1, HIGD1A, ELOVL6, GSTA1, H2AZ2, GLO1, CYP1A1, GLUD2, PPIG, NCK1, CETN2, ACYP1, SYNGR3, PLEK, TWSG1, TPM2, HIKESHI, AGR2, ASRGL1, GPM6B, PDK1, TMEM126B, ITGA6,
ZNF281, METRN, CRIP2, G0S2, PDE3B, BHLHE40, CYP2B6, GSTM3, CDC14B, MTHFS, CSPG5, CCL4, CLDN10, MSLN, COL21A1, NREP, DDHD2, ITGB3, CNOT8, PTPN4, ASH2L, TRAM1, PRR4, SELENOP
